Perturbed factor: CDX2 (DataSet_01_357)
Species: Homo sapiens
Database: KnockTF
Method: differential expression after knockdown or knockout of a transcription factor or cofactor; direction is not given

Most changed genes, in the source's order (500):
ABCB11, TBC1D29P, ZNF90, TBR1, NMRK2, MMP20, C2orf80, LRRC4, POU5F2, ARHGAP9, TXNDC2, ADH7, ANKRD52, TBC1D3B, PCAT4, LY6H, CLDN4, TM4SF20, TMPRSS3, RAMP2, MAB21L2, KIR3DX1, GK2, IL22RA2, SOX2-OT,
MORN3, TNFSF18, WNT9A, CCDC70, TIGD4, DGKG, ANKRD35, CASQ1, MMP7, WSCD1, SLC44A4, ABCG8, CLCA1, TLR4, AOAH, PCDHAC2, FGF4, AIF1, KAAG1, TMEM139, ANKUB1, S100Z, LIM2, PRR18, LHFPL3,
HOXB1, SLCO2A1, COXFA4L2, CNTFR, RAX, LOC646471, FOXI3, GPX6, SLC6A3, LINC00612, PPY2P, DCLK3, SEC14L5, SOX15, PRRG2, GJA8, ZNF483, KRT1, C11orf21, SLITRK6, SEPTIN1, NUTM1, SFRP5, FGF22, S100A1,
FHDC1, CALML6, TPSAB1, CRYAB, B3GNT5, CCDC83, TTLL10, PGBD1, HTR7, PIP5KL1, OGN, PMCHL1, FOLR3, KLRC2, HOXC4, ELMOD1, CLEC4E, MMP10, ADORA3, AQP12A, KCNG2, GGTA1, HOXA7, PLA2G7, KCNK9,
PDILT, A4GALT, LINC00303, FGB, ADRB1, SKAP1, SEC24D, SH2D3A, BEST1, TRAT1, C11orf52, SLC6A9, CLEC2L, HOXD8, CFAP47, BAALC-AS2, ITGB3, TSPAN8, CD93, OCLM, ASB9, SLC26A9, JHY, NOXO1, ANKFN1,
SCIMP, MISP, NRAP, FRRS1, NR4A2, FAM3D, IL1R2, COL9A3, SYNDIG1L, C19orf18, ACTN3, HOXA5, PKP3, SLC6A1, SLC35G5, IGSF9B, CHI3L2, CXCL3, CAPN12, PRDM16, PROX1, ELF4, HBBP1, MYH11, PCDH20,
ANPEP, GUCY2F, SH2D1A, GC, FZD8, SIX2, RDH16, ALDH8A1, KLKB1, CCDC15, C1QTNF5, CD80, DNAH3, SLC22A1, SLCO4C1, AOC2, TSHZ3, SPAG17, SEMA3E, BPI, PPIL4, MICU3, IGFALS, CADPS, CHST6,
SIGLEC8, VWA5B2, WDR72, HAPLN2, CYBA, MATK, LRRN4, TMPRSS12, SH3TC2, CD86, PRR11, ST8SIA1, ACTA2, PLXNC1, ZBTB46, CALHM5, STAT5A, MAJIN, NYAP2, KLHL41, DUSP6, SENP7, REN, LRRC38, RSPO3,
LINC03040, RNF112, CRACR2A, LOC389332, GATA4, CDKN1C, TSHR, DKKL1, NTF4, LYPD1, KIF9, LRRN1, AZGP1, COL17A1, MEIOB, MYRIP, FSTL4, KANK3, TLR6, DPYSL3, GSG1L, EID3, TRIM64, ACAD11, SDCBP2,
PPEF1, RORC, SCN1B, RBMS1, N4BP3, TRIM63, RETREG1, APOL1, SLC30A2, PIP5K1B, NHLH2, NOS1, SLC22A3, SLC7A7, TGFBR3, FPR1, CCL3L3, SORCS2, CNN1, KCNH7, GLT8D2, FLOT2, TCP10L, B3GALT5, OSTF1,
NFXL1, SLC25A2, LOC644538, IRAK3, IL34, CCDC178, SEMA6B, MAFB, ZNF623, ZNF488, NGLY1, SHC3, FCN2, SLC35F3, BIK, WNT5B, TMEM62, VNN3P, ABHD8, ACP5, CCDC85A, PDGFRL, TSPAN32, FABP3, FLRT1,
THOC5, NACAD, ZAP70, UGT2B4, ZNF532, CEBPD, RHEBL1, SPAG6, LOC645277, DUOX1, GRM4, F2RL3, ST6GAL2, POF1B, CDH17, MED25, RAB27B, TBC1D22B, SNORD123, S100A5, KRTAP2-1, KIF17, PIK3C2A, PSTK, MAGEA10,
ZNF596, FLNC, EGLN3, IL4, WNT5A, GPR78, SLC5A10, LRP5L, SLC37A2, FOXA3, LOC400657, GMEB2, NAA60, PLCB3, TMEM171, SBK1, ZC2HC1C, KIF14, CYB5R2, POU1F1, FGFBP2, SLC41A2, OR51B2, TRAFD1, MOBP,
CCDC61, FAM43B, ADAMTS4, CA2, EMX2, LINC00469, FLVCR2, PTPRD, FOXD2-AS1, AFAP1L1, RNF168, H4C1, F2R, ZNF519, TIGD3, ZNF280B, ETV4, ARRDC4, HOXD3, KCNAB3, EME2, RND2, ZNF282, SERPINA5, FA2H,
LDLRAP1, TTLL5, TMIGD2, NTRK1, MT3, MTX3, ELK1, SF3B4, IQCC, LOC81691, LPAR1, PRECSIT, PRICKLE2, SLC5A12, TRAPPC3L, MYT1, SOWAHD, GRAMD2B, UST, GSTCD, SLAMF7, MSANTD2, LOC100132273, ZC3H12C, TAPBPL,
SV2B, ELK3, PRR29, LIMS2, FOLR1, H2BC11, ZNF559, SUSD3, H3C11, LHB, LPCAT3, RFX2, GADD45B, DDIT4L, MAOA, GARIN1B, VMO1, HRH3, SOSTDC1, SLC49A3, BCO2, DOCK8, DPY19L3, TMEM63B, CLXN,
ZFP69, CSPG5, KRT83, ELF5, NR2F1-AS1, C5orf22, SOX21, EPCAM, DNAH6, STMN2, SMCR8, POLD3, BFSP1, USP28, ZNF117, KLHL26, ZNF569, SSR4P1, ARSB, YPEL3, PPIL6, VPS37D, ZNF653, PRRT1, ANKLE1,
ASPHD2, TIPE2, EPHB3, TMEM63A, PHKG1, KRT86, SAMHD1, ZNF496, GPR12, EML3, HIF1AN, ACSS1, DNAL4, GPR108, TCIM, CNOT12, RIGI, STK36, NXPH1, ZMYND15, AIFM3, EBF3, TDH, RAB33A, KLF12,
KRTAP5-8, SLC16A9, ITGB4, LGALS3BP, TMEM114, SYNGR3, TAS1R2, KIF25, PGLYRP4, ERCC6, ZFP37, NUCB1, LOC100009676, SRD5A1, ST8SIA5, SACK1B, ERO1B, PCP2, UNC13A, CSF1, SYK, EPHB4, ZNF767P, LANCL3, C1orf105,
PRND, C7orf57, CORO1A, PRKCB, TFAP2B, ZFP36, ZNF747, PRSS36, MCC, ELOVL4, NUPR1, LOC645332, PDGFRB, CRYBG1, LOC113230, XKRX, HOXC8, SIRAL2, ZNF595, PLA1A, PRPH, LRRC34, ATP8A1, AFG2A, KLHL17
